# Tolcapone_NCI-H460

Organism: Homo sapiens
Source: Harmonizome dataset Tahoe Therapeutics Tahoe 100M Perturbation Atlas
Set type: drug perturbation
Association: gene-drug perturbation associations by differential expression of gene following drug perturbation
Measurement: gene expression by RNA-seq

Tolcapone perturbation in NCI-H460 cell line (Tahoe Therapeutics)

Increased expression (100):
- GDA (guanine deaminase)
- EFNA5 (ephrin A5)
- PM20D1 (peptidase M20 domain containing 1)
- COL8A1 (collagen type VIII alpha 1 chain)
- CDH11 (cadherin 11)
- MYOF (myoferlin)
- TRIO (trio Rho guanine nucleotide exchange factor)
- KYNU (kynureninase)
- NAMPT (nicotinamide phosphoribosyltransferase)
- TXNRD1 (thioredoxin reductase 1)
- ASPH (aspartate beta-hydroxylase)
- PDE10A (phosphodiesterase 10A)
- DST (dystonin)
- EPB41L3 (erythrocyte membrane protein band 4.1 like 3)
- PDLIM5 (PDZ and LIM domain 5)
- HSPA5 (heat shock protein family A (Hsp70) member 5)
- HSP90B1 (heat shock protein 90 beta family member 1)
- GRAMD1B (GRAM domain containing 1B)
- SPOCK1 (SPARC (osteonectin), cwcv and kazal like domains proteoglycan 1)
- LIMCH1 (LIM and calponin homology domains 1)
- PSD3 (pleckstrin and Sec7 domain containing 3)
- DOCK4 (dedicator of cytokinesis 4)
- HERC4 (HECT and RLD domain containing E3 ubiquitin protein ligase 4)
- CRIM1 (cysteine rich transmembrane BMP regulator 1)
- ELL2 (elongation factor for RNA polymerase II 2)
- CXCL8 (C-X-C motif chemokine ligand 8)
- FMNL2 (formin like 2)
- SCD (stearoyl-CoA desaturase)
- SAMD4A (sterile alpha motif domain containing 4A)
- OGA (O-GlcNAcase)
- SPTBN1 (spectrin beta, non-erythrocytic 1)
- TGFBR1 (transforming growth factor beta receptor 1)
- NRCAM (neuronal cell adhesion molecule)
- RASSF8 (Ras association domain family member 8)
- SRGAP1 (SLIT-ROBO Rho GTPase activating protein 1)
- FLNB (filamin B)
- ASH1L (ASH1 like histone lysine methyltransferase)
- MDM2 (MDM2 proto-oncogene)
- TBC1D8 (TBC1 domain family member 8)
- MCL1 (MCL1 apoptosis regulator, BCL2 family member)
- NEK7 (NIMA related kinase 7)
- LAMA1 (laminin subunit alpha 1)
- SH3KBP1 (SH3 domain containing kinase binding protein 1)
- BIRC6 (baculoviral IAP repeat containing 6)
- HSP90AB1 (heat shock protein 90 alpha family class B member 1)
- PTEN (phosphatase and tensin homolog)
- CSGALNACT1 (chondroitin sulfate N-acetylgalactosaminyltransferase 1)
- ANTXR1 (ANTXR cell adhesion molecule 1)
- FN1 (fibronectin 1)
- ABL2 (ABL proto-oncogene 2, non-receptor tyrosine kinase)
- NPAS2 (neuronal PAS domain protein 2)
- DCBLD2 (discoidin, CUB and LCCL domain containing 2)
- SLC44A1 (solute carrier family 44 member 1)
- SLC7A11 (solute carrier family 7 member 11)
- LAMC1 (laminin subunit gamma 1)
- PLEKHA5 (pleckstrin homology domain containing A5)
- RBM39 (RNA binding motif protein 39)
- PRRC2C (proline rich coiled-coil 2C)
- RTN4 (reticulon 4)
- JMJD1C (jumonji domain containing 1C)
- ZC3HAV1 (zinc finger CCCH-type containing, antiviral 1)
- PDE4D (phosphodiesterase 4D)
- PCBP2 (poly(rC) binding protein 2)
- COL4A6 (collagen type IV alpha 6 chain)
- AVL9 (AVL9 cell migration associated)
- CTIF (cap binding complex dependent translation initiation factor)
- SPAG9 (sperm associated antigen 9)
- ZSWIM6 (zinc finger SWIM-type containing 6)
- ZEB2 (zinc finger E-box binding homeobox 2)
- FNDC3B (fibronectin type III domain containing 3B)
- MGAT5 (alpha-1,6-mannosylglycoprotein 6-beta-N-acetylglucosaminyltransferase)
- NF1 (neurofibromin 1)
- DYNC1H1 (dynein cytoplasmic 1 heavy chain 1)
- PLCB4 (phospholipase C beta 4)
- DNER (delta/notch like EGF repeat containing)
- VCL (vinculin)
- DGKD (diacylglycerol kinase delta)
- USP34 (ubiquitin specific peptidase 34)
- PABPC1 (poly(A) binding protein cytoplasmic 1)
- IGF2BP3 (insulin like growth factor 2 mRNA binding protein 3)
- KMT2C (lysine methyltransferase 2C)
- PHF20 (PHD finger protein 20)
- COL5A2 (collagen type V alpha 2 chain)
- GPRC5A (G protein-coupled receptor class C group 5 member A)
- SNCA (synuclein alpha)
- USP9X (ubiquitin specific peptidase 9 X-linked)
- GOLGA4 (golgin A4)
- ANKRD17 (ankyrin repeat domain 17)
- PBX1 (PBX homeobox 1)
- COL4A5 (collagen type IV alpha 5 chain)
- AKAP13 (A-kinase anchoring protein 13)
- TAOK1 (TAO kinase 1)
- PTK2 (protein tyrosine kinase 2)
- SMOC1 (SPARC related modular calcium binding 1)
- ZFAND3 (zinc finger AN1-type containing 3)
- CARD16 (caspase recruitment domain family member 16)
- ERRFI1 (ERBB receptor feedback inhibitor 1)
- CANX (calnexin)
- WWTR1 (WW domain containing transcription regulator 1)
- PDE7B (phosphodiesterase 7B)

Decreased expression (100):
CD55 VIM RPS6 TPT1 PDE3A RPLP1 DPP10 CDH13 RPS8 RPL31 RPL37A RPL26 LSAMP RPL35A RPS12 RPL12 RPS19 TMSB10 RPS24 WARS1 RPL34 PTMA RPS27 RPL9 RPL19
NCKAP5 RPL37 RPS14 PLCB1 RPLP2 RPL36A RPS17 TENM3 SOX4 RPS3 RPS29 SOX6 TTC28 RPS27A RPS13 OASL FTL RPL38 RPS23 RPL23 RPL35 RPL36 DHRSX RAD51B HLA-B
RPL7A RACK1 LRRFIP1 IFIH1 RPLP0 CADM2 ADGRD1 MT2A RPL28 RPS21 IMMP2L RPL27 RPS16 RPS2 PRELID2 SLCO1C1 RPL32 PCDH9 RPL30 RPL5 ASTN2 RPS25 SEMA3D LAMA5 RPL11
PCDH15 RPS28 AEBP2 RPL39 IFIT3 RPL17-C18orf32 CTNND2 RBFOX1 HSP90AA1 GABRE ERC2 SVIL RPS15 DNAH11 PRSS23 UNC5D ATP5F1E TOMM7 SHANK2 EEF1B2 CCDC68 AUTS2 ESM1 RPS11 FSTL4
